Gene list: BE-81-QL64_0.01uM
Species: Homo sapiens
Database: Harmonizome dataset NIBR DRUG-seq U2OS MoA Box Gene Expression Profiles
Description: Dose=0.01uM, Ponatinib, Inhibitors of Signal Transduction Pathways;Bcr-Abl Kinase Inhibitors targeting ABL1, ABL2, BCR (Novartis, 24826799)
Link: https://pubchem.ncbi.nlm.nih.gov/compound/24826799
Set type: drug perturbation
Association: gene-drug perturbation associations by differential expression of gene following drug perturbation
Measurement: gene expression by RNA-seq

Increased expression (56):
CCT7, SERP1, NDUFAF8, FKBP1A, HMGA1, TGM2, TAGLN, MRPL14, SYTL3, EIF5AL1, TIMM13, LOC112694756, MT2A, ATOX1, TIMP1, EIF6, BOP1, SNRPB, UPP1, SLC25A37, NOP56, PPDPF, LSM7, MVP, VAPA,
PFN1, MRPL41, LGALS1, RPS16, KISS1, PDLIM4, KRTAP2-3, ASL, EFHD2, MYL6, PHC2, CLIC1, UBB, RUVBL1, COX6B1, RPL8, C19orf33, RUVBL2, RPLP2, TRAP1, GADD45GIP1, ROMO1, PRRX2, TUBB2A, P3H1,
GPS2, MRPL36, SRMS, MFSD2B, INTS11, EIF3C

Decreased expression (23):
DHRS2 TMSB4X MAGED1 CLPTM1L FSTL1 CAV1 MFAP5 TMEM245 NPC2 GAREM2 TUT4 CPA4 SPARC CIRBP TPM1 GABARAP MARCKSL1 CITED2 PLCXD1 TPT1 ZNF32 SMG1 FTH1
